Gene set: LBH-589
Species: Homo sapiens
Database: Harmonizome dataset LINCS L1000 CMAP Chemical Perturbation Consensus Signatures
Set type: small molecule perturbation
Association: gene-small molecule associations by differential expression of gene following small molecule perturbation
Measurement: gene expression by L1000 assay

Increased expression (36):
GCDH, PCMT1, PLA2G15, COLQ, ABCA7, NECAP2, TUBB4A, NOSIP, CDKN1C, MT2A, SLC25A4, TESK2, CCND3, EXOC2, SPTAN1, MAGEB2, FBXO2, PDE6D, HSDL2, ARFIP2, MDH1, RPL32, TOR1B, NLRP2, HMG20B,
RAD9A, GMCL1, VGF, FADS3, CALCOCO2, MT1X, PNPLA2, TDRKH, MICALL2, FER, BLVRB

Decreased expression (27):
WDR82 MLLT11 BRD1 KEAP1 USP7 PATZ1 TLK1 SMARCA4 CYP26A1 OBSL1 NBN GATAD1 ZNF532 DENND1A SINHCAF SENP6 DIAPH2 CREBBP GABPB1 ERBB2 SUV39H1 MCTP1 MTA1 NETO2 UBE2C
CDK5R1 KCTD15
